# HSF1 KD HUMAN GSE3697 CREEDSID GENE 782 UP

Organism: Homo sapiens
Source: ChEA3 benchmark signatures
Content: genes that go up after a single transcription factor is knocked out, knocked down or overexpressed (GEO study)

Genes (218):
ABLIM3, ACTBP9, ADORA2B, AKAP12, AMFR, ANKRD1, AOC2, AP2B1, ARL6IP1, ASAP2, ASNS, ATF3, BAG4, BAMBI, BCAR3, BIRC3, BMAL2, BMI1, BNIP2, CAMKMT, CAPRIN2, CBFB, CBLL1, CCDC47, CCDC88C,
CCNJ, CD2AP, CDCP1, CDK8, CHAC1, CHFR, CHIC2, CLDN1, CLIC3, CLK1, CLK4, CNN1, CNN3, COL1A1, CORO1C, CPA4, CPOX, CRLF3, CTNNB1, DAPK3, DCP2, DDAH1, DDIT3, DKK1, DNAAF2,
DNAJC17, DNAJC2, DNAJC7, DOCK4, DSP, DUSP4, DUSP5, EFR3A, EGLN1, EIF2S3, ENTPD7, EPHA2, EPHB2, EREG, F2RL1, F3, FAM3C, FBXL5, FHOD3, FKBP10, FLI1, FLNB, FOSL1, FOXD1, FUT8,
GADD45A, GATA6, GATAD2A, GPR143, GPRC5A, HCCS, HERC5, HHAT, HIRA, HMGA2, HNRNPH1, HNRNPH2, HSF2BP, HYI, IFRD1, IGF2BP2, IL11, IL32, IL6, IL7R, INPP4B, JAG1, KIF23, KIFC1, KLF10,
KLF5, KMT5A, KRT14, KRT16, KRT17, KRT9, LIF, LIPG, LMNB1, LOXL1, LRIF1, MAFF, MAMLD1, MCL1, MEFV, METTL16, MRS2, MSL2, MTA2, NCF2, NEK7, NFE2L3, NPM3, NRBF2, NREP,
NUAK1, NUPR1, NUTF2, OLR1, OPN3, PAK1IP1, PANX1, PDAP1, PDCL3P4, PDP1, PEX5, PIGA, PLCB4, PLEK2, POLR1G, POPDC3, PRPF39, PRR16, PRRG1, PTBP3, PTGES, PTHLH, PTPRZ1, PUS7, PXN,
RAB8B, RAD23B, RALA, RAP2C, RASGRP1, RASSF1, RBM3, RBMS3, RBP1, RCC1, RGS20, RNF146, RNF4, RPAP3, RPIA, RRN3, RRN3P2, SACM1L, SACS, SAT1, SCG5, SCML1, SDAD1, SERINC5, SKA1,
SLC7A11, SMAGP, SMN2, SMS, SNAI2, SNAPC1, SNHG3, SNRNP40, SOAT1, SOCS2, STT3A, SULT1B1, SULT1E1, TAF1A, TGFB2, THBS1, TINAGL1, TLN1, TMA16, TNFAIP6, TNFRSF12A, TPM1, TRAF4, TRIO, TUFT1,
TVP23B, TXN, UBE2S, UGCG, UPF3B, UTP18, VEGFA, VPS54, VTI1B, WDR43, WSB2, WWC1, ZBTB6, ZFP69B, ZNF140, ZNF202, ZNF354A, ZNF365
